Set: LJP005 SKBR3 3H-dovitinib-0.37
Species: Homo sapiens
Database: Enrichr library LINCS L1000 Chem Pert
Set type: genes differentially expressed after treatment with a drug or compound
Resource: https://clue.io/

Up-regulated or higher (23):
ADIRF, BBOX1, CRYAB, CYP1B1, DDIT4, EIF1AY, HEPH, HERPUD1, KRT15, KRT23, NOTCH1, PDK4, RARRES1, RPS4Y1, SERPINB5, SFRP4, SOX9, SPP1, TFF1, TFF3, TMEM100, TOB1, ZBTB18

Down-regulated or lower (17):
ADCY1, BASP1, CADM1, CHGB, COL4A5, COL6A1, CPE, EFR3A, EIF2S3, GNAS, GSDME, HLA-DQA1, IGSF3, JUN, PSD3, SCG5, XIST
